amyotrophic lateral sclerosis DOID-332 mouse GSE3343 sample 683
Mus musculus, Enrichr library Disease Perturbations from GEO

Study: GSE3343
Set type: genes differentially expressed in disease samples or models against controls
Resource: http://www.ncbi.nlm.nih.gov/geo/

Up-regulated or higher (275):
Aatk, Abhd4, Actb, Actg1, Adipor2, Ahsa1, Aldoc, Alkbh5, Ap2m1, Aplp1, Apod, Apoe, Aqp4, Arl3, Atp1a1, Atp1b1, Atp1b2, Atp5f1a, Atp5f1b, Atp5mc3, Atp5pf, Atp6ap2, Atp6v0e2, Atxn7l3, BC094435,
Bex3, C3, C4b, Cadm4, Calr, Ccdc92, Cd81, Cfl1, Cfl2, Chchd2l2, Chgb, Chmp4b, Ckb, Clu, Cntn1, Cox6a1, Cox6b1, Cox6c, Cox7a2, Cplx1, Cst3, Ctsd, Ctsl, Ctss, Cyfip2,
Dad1, Dbndd2, Dnajc8, Dnm1, Dpf2, Dynll2, Eef1a1, Eef1a2, Eef1g, Eif3b, Endod1, Eno1b, Ero1a, Fa2h, Fbxw11, Fkbp8, Fnta, Fth1, Fxyd1, Gabarap, Gapdh, Gas6, Gfap, Gm10335, Gm11702,
Gm12481, Gm13430, Gm16374, GM19558, GM19974, Gm3579, Gm4076, Gm4596, Gm6788, Gm8225, Got2, Gpi1, Gpld1, Gpm6a, Gpm6b, Gprasp1, Grn, Gsk3a, Hax1, Hba-a1, Hbb-b1, Hectd1, Hopx, Hsp90aa1, Hspa5,
Hspa8, Hspb1, Hspd1, Ilk, Inpp5j, Ints6, Itih3, Itm2b, Jund, Kcna1, Kcnc1, Kcnj10, Kif1b, Kif21a, Klk6, Lamp1, LOC100503055, LOC100503721, LOC100504949, Ly86, Mal, Malat1, Map7d1, Mboat2, Meg3,
Mff, Mlf2, Mobp, Morf4l1, Morf4l1-ps1, Pfn2, Mpnd, Mrfap1, Mrpl20, Mrps21, Mt1, Mt2, Psap, Mtx1, Mycbp2, Myrf, Naca, Nap1l2, Nckap1, Ndrg4, Ndufa13, Ndufb8, Ndufv2, Nedd8, Nefh,
Nefl, Nefm, Npc2, Cnp, Nsfl1c, Nudt2, Olig1, Omg, Pcnp, Pdlim2, Pea15a, Pgk1, Pink1, Pip4k2a, Pja2, Pkm, Pkp4, Plekhb1, Plekhb2, Plp1, Ppia, Ppp2r1a, Mbp, Prkar1a, Prkcb,
Prmt2, Prnp, Psma4, Psmb7, Psmc5, Psmd14, Ptgds, Ptges3, Pmp22, Rac1, Rgs17, Rhoq, Rhou, Rnf130, Rpia, Rpl11, Rpl17-ps10, Rpl23, Rpl23a, Rpl27a, Rpl3, Rpl38, Rpl4, Rpl41, Rpl6,
Rpl7a, Rplp1, Rplp2, Rps14, Rps15a, Rps23, Rps24, Rps29, Rps3, Rps3a1, Rps6-ps4, Rpsa, Rtl8a, Rtn3, Rtn4, S100b, Scarb2, Scd2, Scg3, Scn1a, Selenop, Senp3, Septin3, Serpine2, Sh3gl3,
Sirt2, Slc25a3, Slc25a4, Slc25a5, Snap25, Snap47, Snhg11, Snrpn, Acat2, Sparc, Spryd3, Sptbn1, Sqle, Sqstm1, Stx12, Stxbp1, Sulf2, Tcl1b3, Tecr, Tff1, Tfg, Tma7, Tmbim4, Tmsb4x, Tnfrsf1a,
Tnip1, Tppp3, Tpt1, Trf, Tsc22d4, Tspan3, Tspyl4, Tuba1a, Tuba1b, Tubb4a, U2af2, Ubb-ps, Ube2s, Uba52, Uqcrb, Usp5, Vamp1, Vcp, Vdac2, Vsnl1, Vti1b, Yipf1, Ywhae, Zdhhc8, Zrsr2-ps1

Down-regulated or lower (325):
Rps9, Rpl22l1, Mif, Skp1, Oaz1, Ctsk, Rrp12, Atraid, Cox20, Churc1, Inhca, Psmd5, Mis12, Arhgef10l, Pttg1, Msmo1, Itgb2, Slc5a7, Psma3, Mid2, Cab39, Ncdn, Pfn1, D8Wsu26e, Uba1,
Phyhipl, Smpdl3a, 2900097C17RIK, Nbea, Fabp6, Psmd8, Stmp1, Smim48, Cmpk1, Nsun2, Rasal1, Ndufb1, Uap1l1, Prdx6, Zfp428, Glul, Smcp, Plekha7, Ifi27l2a, Rpl9, Magt1, Samd10, Tacc2, Xrcc1, Isyna1,
Ebna1bp2, Mrtfa, Caps2, Plin3, Slc30a9, 2410018L13Rik, S100a11, Tjp1, Nudc, Mprip, Cap1, Pigp, Alas2, Atp1a2, Fgf20, Vamp8, Tlx3, Havcr1, Tmem126a, Gpr132, Pam, Mpc1, Ndufa9, Sppl2b, Paip2,
Otx2, Coa7, Syvn1, Cacng4, Rnpep, Lrig1, Slc24a3, Rab11a, Wdtc1, Gde1, Notum, Vmn1r171, Padi1, Fadd, Pdcd6, Mmp1b, Gm12191, Plp2, Arrb1, Gm1549, Pptc7, Mbnl1, Synrg, Cartpt, Pla2g5,
Rpl7, Ms4a10, Nap1l3, Nptn, Adamtsl4, Yaf2, Atp5pb, Tmem218, Pebp1, Tle5, Scand1, Rdh1, Tamalin, Clca2, Hap1, Zfp28, Sppl3, Vmn2r129, Ptpro, Ccndbp1, 2310061I04Rik, Med22, Hspa1l, Map3k11, Taf13,
Tac1, Efna2, Rpl17-ps9, Ptprf, Zfp688, Cox8a, Myo1f, Plekhj1, Sumf1, Tmed9, Gm2897, Ndufb5, Padi2, Psmc3ip, Dusp22, Zfp53, Mutyh, Vtn, Srrm3, Sox2, Actr2, Mtch1, Rere, Suclg2, Mfsd8,
Nsf, Igfbp2, Nup35, Papln, Bex1, Eif2b5, Vbp1, Ttc17, Cd34, Agap1, Snrpe, Iscu, Rrp8, Odf1, Tubb2b, Flna, Actc1, Ocln, Cyp3a13, Ube2e3, Pou4f3, Pdxp, Gpbp1l1, Hlcs, Ripor2,
Coq6, Ankrd40, Csde1, ADSS, Lrrn1, Krtap3-1, Copa, Ogt, 3110009E18Rik, Lce1a2, Ndufs6, Il25, Ghitm, Tm9sf2, Isg15, Dhrs7, Neurog1, Gpr37, Slc6a1, Tenm2, Cdc42ep1, Lrp1, Dcaf8, Gzmb, Atp5mj,
Smyd2, Dph2, Zscan26, Tmco1, Rps21, Cops9, Card19, Eno2, Pcdhb8, Mapk8ip1, Marchf2, Apeh, Rhoa, Rraga, Ndufa3, Strn4, Tspan4, Csrp1, Cyp2d9, Il33, Psors1c2, Adamts1, Etnk1, Cpb1, Trim59,
H3f5, Rnd2, Fmn1, Rtn1, Bmi1, Rasip1, Rpl10a, LOC100048552, Tbx21, Slc30a3, Gatm, Diaph3, Sftpb, Dguok, Hmx2, Pcp4l1, Ifitm3, AA517545, Irgm2, Apln, Pef1, Qdpr, Fggy, Rpl8, Wdfy2,
Strn3, Gulo, Cep15, Pparg, Slc35b1, Wnt2, Prkar2a, Pnck, Aldh1a1, Mapre3, Dstn, Evx1, Gnb1, Zng1, Ly6g6c, Ctps1, Atp1a3, H3f3a, Tsc22d1, Pcbp1, Bmp6, Rnf167, Kcnk7, Gdi2, Pygb,
Cdh11, GM19420, Mxra8, Scrg1, Foxf1, Hddc2, Mip, Tmprss13, Rnf34, Gja10, Trim32, Tada2b, Gtpbp3, Klf10, Ces2c, Stk10, Nit2, Arpc1a, Fstl1, Camk2g, Dis3, Susd4, Ca10, Psmd2, Klrc3,
Nop9, Uck1, Cdh10, Celf4, Syn1, Hmgn2-ps1, Uts2, Mgp, Mboat7, Rbm15, Tm2d3, Fos, Tent5c, Fhl1, Pspn, Pllp, Etfdh, Rb1, Has3, Prl, Dcn, Rps6kl1, Cbx6, Marveld3, Mcts1
